Organism: Homo sapiens
Source: Harmonizome dataset LINCS L1000 CMAP Chemical Perturbation Consensus Signatures
Set type: small molecule perturbation
Association: gene-small molecule associations by differential expression of gene following small molecule perturbation
Measurement: gene expression by L1000 assay

Increased expression (160):
YAP1, RELB, CEP112, GPRC5A, GOLGA2P5, ANOS1, TRAF1, ACADL, ARHGEF10, TNFSF10, ZFP2, ITPR2, CST2, ANKRD49, MRE11, SCRN1, WWC1, FLT3LG, TRIO, MID1, ZIC4, PANX1, SLC27A2, ANXA2P2, AXL,
WNT11, SEMA3G, SLC6A1, GPATCH2, CDKL5, ATP2C2, TSKU, NQO2, PTPN3, GOLPH3, DLG5, STEAP4, MTUS1, FAM168A, CPLANE1, FSTL3, COL4A1, SYNPO, SLC35F2, HMHB1, LINC01278, PLIN2, ASTN2, PMP2, RANBP17,
PECR, SAMD4A, IGF1R, ZNF208, RHBDF1, GALNT2, DHRS12, ALG8, HHAT, MAGEA4, GFRA1, TPD52, LCAT, SQSTM1, TRIP10, CRTC3, MYH10, PIEZO2, SLC25A15, FOXN3, PLEKHB1, MID2, PGGHG, ZNF83, SDHA,
NCOR2, LGALS13, MYRIP, CLOCK, RFTN1, OAS3, SMYD5, MAGEA1, AP2B1, BIRC3, CLEC1A, MSN, EXT1, RAMP3, NXN, SOWAHC, ACACA, INO80D, GRM8, SFTPB, MAGEA12, CYP2U1, MED13, ZNF195, KAT7,
INVS, NAA16, MDM4, SERPINB9, CD207, CHAD, TMEM185B, FBN2, LIMS1, PSMC5, CELSR1, MACF1, DDX39A, ARHGEF12, SIN3B, TGFB2, NPY6RP, SLC17A4, SMS, ECE1, CTPS2, TCF7, ACVRL1, ARAP3, LOXL2,
GABRE, DRAM1, TAF1D, MTARC2, SLC34A2, PLAAT3, TRADD, TFPI2, ADGRF5, TARS1, NFKB1, RGS11, DNM1, SCIN, SBSPON, TNFAIP2, DRC8, ZNF711, MLLT11, HABP4, EXPH5, LHX2, DPP4, DDX11, CEP295,
AZGP1, BMP4, EFR3A, TNIP2, POLR3E, PTPN9, KCNJ9, PARD3, SFMBT1, NOX4

Decreased expression (173):
LDAH, AREG, BST1, DUSP26, BNIP3, ATP2C1, RAD9A, CCN6, CBFA2T3, NFE2, SNX2, FKBP14, RNF13, SLC35A1, PCSK1N, RNF114, PRKCB, COPS3, IQCB1, SPCS3, MAP3K7, ALB, MMP1, DLK1, PSMA7,
ATP6V0A1, LEMD3, HOXC5, RPS23, MED8, SCAMP5, CYB5R1, RMC1, GOLGA7, NLRP3, RPS6KB2, ZER1, GMCL1, CCNH, HMGCR, POLB, KDELR2, HBZ, PPA2, CRABP1, H2BC21, AGGF1, OSBPL2, UFSP2, DUT,
CCND3, C11orf24, ACAP2, NUDT11, OGFOD2, INS, MT1M, OSBPL8, BLCAP, TMCO1, GCNT1, KLF4, EGR4, TMEM50B, DUSP11, SNAP23, GNPDA1, TSG101, ANKRD46, RPS15A, RECQL, RAB22A, HOXD11, CDC40, TMEM168,
AIP, OSBPL11, NSG1, ATP6V1A, H1-2, IAPP, ING2, ARL4A, SEC24D, GAS1, C14orf132, AUNIP, SLC7A8, PIGN, ATXN7L3B, DHX29, PPIA, RRAGA, ASH2L, MIR22HG, CTRC, TEX30, IL6R, RPS18, INPP1,
EGR3, RUNDC3A, ADPGK, PPWD1, FBXL5, ZDHHC13, ABHD10, STX7, ELP4, TCF4, NNAT, LAMTOR3, RAP1B, UROD, IL4R, PNP, MTREX, CUZD1, SUCO, RPSA, TCEAL2, HLX, PKN2, KIF17, RPL23A,
FAM117A, PLCXD1, MXD1, ALX1, KHSRP, XK, RNF138, FGF7, HOXD10, EIF4E2, CPA1, ERLIN2, DPM3, UBE2L6, CELA3B, RBM4, SPATA2, CDC6, HS2ST1, ROPN1B, DPY19L1P1, PPP1R10, TAGLN3, PRSS3, PDLIM5,
MOK, BCL10, MYNN, SNRNP25, SLC16A7, SLC18A3, PTN, CD200, LILRB2, NRBF2, TMEM134, CLCN3, MYOM2, NEIL3, PEX11B, APH1B, DRD5, MANF, CRELD1, ICMT, DGKG, DEDD, PNLIP

Gene list: BRD-K94301203
